Screen: Synthetic lethality with LRP8-KO in A-375, LRP8-Knockout (LRP8-KO)
Species: Homo sapiens
Database: BioGRID ORCS
Description: A targeted CRISPRn screen was carried out in A-375 cells to identify genes generating synthetic lethality with LRP8 deficiency.
Cells: A-375 (Melanoma Cell Line)
Setup: Timecourse, 14 Days, LRP8-Knockout (LRP8-KO)
Phenotype: viability
Library: Superti-Furga Lab Human SLC KO Library (CRISPRn, knockout, Cas9)
Format: Pool, negative selection
Genes scored: 415
Analysis: MaGeckFlute
Hit criterion: Score.2 (FDR) < 0.05
Study: Alborzinia H (2023), PMID 37435859

Hits (2):
- SLC31A1 (solute carrier family 31 member 1): Log2FC -0.385
- SLC7A11 (solute carrier family 7 member 11): Log2FC -0.76
